Organism: Homo sapiens
Source: Harmonizome dataset Tahoe Therapeutics Tahoe 100M Perturbation Atlas
Set type: drug perturbation
Association: gene-drug perturbation associations by differential expression of gene following drug perturbation
Measurement: gene expression by RNA-seq

Increased expression (100):
FRMD6, ABL2, HDAC9, JMJD1C, EEF2, PABPC1, GAPDH, SEMA3A, ACTG1, ZSWIM6, SGMS2, SLC38A2, EXT1, RPS8, RPS6, RPL12, SAMD4A, MCTP1, ENO1, CREB5, RPL7, HSP90AB1, GFPT2, RPS2, RPS12,
ZEB1, NPM1, RACK1, CTNNA1, RCOR1, RPL8, EFNB2, RAB7A, RPL7A, IARS1, YWHAZ, VPS13B, RPS17, PITPNC1, FNIP1, NAV3, POTEF, EIF1, AGO2, DLC1, BPTF, SERPINE1, RPS3, CORO1C, SQSTM1,
RUNX1, ZBTB38, EIF4G3, JUN, NFAT5, ASAP1, VMP1, RPS4X, RPS5, HSPA5, ALCAM, PPP1R15A, IMMP2L, B2M, ASAP2, LOC102724023, KLF10, MCL1, TFPI, TM4SF19, RPL10A, RPL23, LRBA, RPL37, FBXO11,
SEC61A1, HSP90B1, HSPA9, HNRNPK, PDIA6, CALU, HSPD1, RABGEF1, ARIH1, GDI2, EMP1, NFKB1, RPL17-C18orf32, MYC, SET, HMGA2, SRRM2, PTPN1, CUTC, TRAM1, STC1, UBC, EGFR, IGF2BP2, AHNAK

Decreased expression (100):
RBPJ, PTK2, ZNF292, USP3, LAMB3, TTR, UBR5, RBM25, SAMD12, SRPK2, MARCHF6, PBX3, BRWD3, LCORL, FMNL2, ZMYM2, TRIO, TCF12, PRRC2C, OGA, HNRNPA1, RAD51B, BTAF1, PSMD14, TEX10,
ANTXR2, PRRC2B, NSD2, CHD7, BBX, ARHGEF28, ANKRD11, ITGB1, GOLGA4, UBA6, ADAMTS6, SCD, ZFAND3, EPB41L2, POLR2A, NEMF, TAF1D, PIK3C2A, FOXO3, EWSR1, NF1, RAB3IP, RNF145, BZW1, SMURF2,
WDR45B, OLA1, KDM3A, GALNT18, RERE, CDK5RAP2, MTAP, BCLAF1, PALM2AKAP2, POU2F1, RAD21, WSB1, PIAS2, DIAPH3, RAB3GAP1, KDM2A, UBE2E1, VPS13A, PPP3R1, NUP58, ERO1A, WAC, TNFRSF10B, RBM39, RRAS2,
NAMPT, FHIT, RAB6A, CELF1, RBM26, PRKRIP1, TSNARE1, MTF2, CEP192, EIF5B, CNOT4, SETD5, ADAM9, STX18, BDP1, FOXJ3, CAPZA1, FUBP3, HNRNPA2B1, KRR1, LRRC8C, TNPO3, PGK1, ZC3H12B, NFKBIZ

Gene list: 9-ING-41_RKO
9-ING-41 perturbation in RKO cell line (Tahoe Therapeutics)
